Organism: Homo sapiens
Source: Harmonizome dataset Tahoe Therapeutics Tahoe 100M Perturbation Atlas
Set type: drug perturbation
Association: gene-drug perturbation associations by differential expression of gene following drug perturbation
Measurement: gene expression by RNA-seq

Increased expression (100):
FTH1 STC1 SERPINE1 FTL HLA-B VIM BHLHE40 RPS6 MMP2 EGR1 PPP1R15A HLA-A POLR2A GAPDH RABGEF1 LRRFIP1 AKAP12 B2M HMGA2 ARL4C MMP14 CEMIP LOC102724023 GNAS FOSB
OSBPL8 JUN EIF1 SPARC HIP1 SMAD3 KDM5B APLP2 RTN4 ETS1 FGFR1 RPL4 MTSS1 RND3 ARHGAP21 TPT1 EIF5B SLC6A6 NFATC2 SLC25A37 RPL35A RAI14 HLA-E MYO9B PAG1
PRRC2C PGAM4 CAVIN1 MYADM TMEM158 TGFB1 ZC3HAV1 AGPAT5 BTG1 IGF2BP2 BNIP3 HSPA8 EPHA4 TIMP1 MLPH EPAS1 EFNA5 FAT1 CD55 RPL36 ATF4 PITPNC1 ABCA1 TMEM181 BZW2
TPM3 SVIL EEF2 SRRM2 KPNB1 PRPF40A GADD45B COL3A1 LYST STARD9 SEMA4B BPTF ACYP2 KLF7 MIDEAS RRP12 ASH1L CD68 CD99 WDFY1 KDM5C PLEKHA4 AEBP1 ANKRD33B ARID4B

Decreased expression (100):
- FN1 (fibronectin 1)
- GBE1 (1,4-alpha-glucan branching enzyme 1)
- NDRG1 (N-myc downstream regulated 1)
- FNDC3B (fibronectin type III domain containing 3B)
- PSD3 (pleckstrin and Sec7 domain containing 3)
- HNRNPA2B1 (heterogeneous nuclear ribonucleoprotein A2/B1)
- KCNMA1 (potassium calcium-activated channel subfamily M alpha 1)
- CDH13 (cadherin 13)
- PGK1 (phosphoglycerate kinase 1)
- ITGB1 (integrin subunit beta 1)
- PKM (pyruvate kinase M1/2)
- POTEF (POTE ankyrin domain family member F)
- FRMD4A (FERM domain containing 4A)
- ZNF292 (zinc finger protein 292)
- HSPA5 (heat shock protein family A (Hsp70) member 5)
- MCTP2 (multiple C2 and transmembrane domain containing 2)
- STAT1 (signal transducer and activator of transcription 1)
- ASPH (aspartate beta-hydroxylase)
- MYH9 (myosin heavy chain 9)
- RBMS3 (RNA binding motif single stranded interacting protein 3)
- VEGFA (vascular endothelial growth factor A)
- CENPF (centromere protein F)
- OGT (O-linked N-acetylglucosamine (GlcNAc) transferase)
- LDHA (lactate dehydrogenase A)
- SETD5 (SET domain containing 5)
- TIMP3 (TIMP metallopeptidase inhibitor 3)
- IQCJ-SCHIP1 (IQCJ-SCHIP1 readthrough)
- UBE2E2 (ubiquitin conjugating enzyme E2 E2)
- UBR5 (ubiquitin protein ligase E3 component n-recognin 5)
- ROBO1 (roundabout guidance receptor 1)
- ZBTB20 (zinc finger and BTB domain containing 20)
- TNS3 (tensin 3)
- COL5A1 (collagen type V alpha 1 chain)
- EGFR (epidermal growth factor receptor)
- TPM1 (tropomyosin 1)
- SNAP25 (synaptosome associated protein 25)
- ZEB1 (zinc finger E-box binding homeobox 1)
- ITPR1 (inositol 1,4,5-trisphosphate receptor type 1)
- COPA (coat protein complex I subunit alpha)
- TBL1XR1 (TBL1X/Y related 1)
- FAM20C (FAM20C golgi associated secretory pathway kinase)
- LPP (LIM domain containing preferred translocation partner in lipoma)
- CXCL8 (C-X-C motif chemokine ligand 8)
- ZFAND3 (zinc finger AN1-type containing 3)
- DCBLD2 (discoidin, CUB and LCCL domain containing 2)
- ENO1 (enolase 1)
- PTK2 (protein tyrosine kinase 2)
- NPAS2 (neuronal PAS domain protein 2)
- HDLBP (high density lipoprotein binding protein)
- CD44 (CD44 molecule (IN blood group))
- SAMD9 (sterile alpha motif domain containing 9)
- ATXN1 (ataxin 1)
- HDAC9 (histone deacetylase 9)
- ANLN (anillin, actin binding protein)
- BRIP1 (BRCA1 interacting DNA helicase 1)
- AGAP1 (ArfGAP with GTPase domain, ankyrin repeat and PH domain 1)
- MBD5 (methyl-CpG binding domain protein 5)
- TRIO (trio Rho guanine nucleotide exchange factor)
- DST (dystonin)
- CLTC (clathrin heavy chain)
- USP9X (ubiquitin specific peptidase 9 X-linked)
- DIP2C (DIP2 acetate--CoA ligase C (putative))
- LRRFIP2 (LRR binding FLII interacting protein 2)
- TFPI2 (tissue factor pathway inhibitor 2)
- PFKFB4 (6-phosphofructo-2-kinase/fructose-2,6-biphosphatase 4)
- USP34 (ubiquitin specific peptidase 34)
- ABL2 (ABL proto-oncogene 2, non-receptor tyrosine kinase)
- NBAS (NBAS subunit of NRZ tethering complex)
- SFPQ (splicing factor proline and glutamine rich)
- CANX (calnexin)
- SMC4 (structural maintenance of chromosomes 4)
- FKBP1A (FKBP prolyl isomerase 1A)
- ZHX2 (zinc fingers and homeoboxes 2)
- MSN (moesin)
- CALD1 (caldesmon 1)
- MYOF (myoferlin)
- ARF4 (ARF GTPase 4)
- SPTBN1 (spectrin beta, non-erythrocytic 1)
- SEC24D (SEC24 homolog D, COPII component)
- MT2A (metallothionein 2A)
- NREP (neuronal regeneration related protein)
- MAML2 (mastermind like transcriptional coactivator 2)
- RUNX1 (RUNX family transcription factor 1)
- XPO1 (exportin 1)
- EYA1 (EYA transcriptional coactivator and phosphatase 1)
- PDE4D (phosphodiesterase 4D)
- RAD21 (RAD21 cohesin complex component)
- ZSWIM6 (zinc finger SWIM-type containing 6)
- RBPJ (recombination signal binding protein for immunoglobulin kappa J region)
- SCLT1 (sodium channel and clathrin linker 1)
- ACTR2 (actin related protein 2)
- HSP90B1 (heat shock protein 90 beta family member 1)
- EXT1 (exostosin glycosyltransferase 1)
- PICALM (phosphatidylinositol binding clathrin assembly protein)
- RAB2A (RAB2A, member RAS oncogene family)
- KDM4C (lysine demethylase 4C)
- GRB10 (growth factor receptor bound protein 10)
- HSP90AA1 (heat shock protein 90 alpha family class A member 1)
- GFPT1 (glutamine--fructose-6-phosphate transaminase 1)
- HUWE1 (HECT, UBA and WWE domain containing E3 ubiquitin protein ligase 1)

Gene set: Idarubicin (hydrochloride)_RPMI-7951
Idarubicin (hydrochloride) perturbation in RPMI-7951 cell line (Tahoe Therapeutics)
